Organism: Homo sapiens
Source: Harmonizome dataset Tahoe Therapeutics Tahoe 100M Perturbation Atlas
Set type: drug perturbation
Association: gene-drug perturbation associations by differential expression of gene following drug perturbation
Measurement: gene expression by RNA-seq

Increased expression (100):
- IGF2 (insulin like growth factor 2)
- ERRFI1 (ERBB receptor feedback inhibitor 1)
- AKAP12 (A-kinase anchoring protein 12)
- SERPINA1 (serpin family A member 1)
- FN1 (fibronectin 1)
- ITGA2 (integrin subunit alpha 2)
- SERPINA3 (serpin family A member 3)
- PLCB1 (phospholipase C beta 1)
- HSP90B1 (heat shock protein 90 beta family member 1)
- EHBP1 (EH domain binding protein 1)
- ENO1 (enolase 1)
- SVIL (supervillin)
- DSPP (dentin sialophosphoprotein)
- TMSB10 (thymosin beta 10)
- GPC6 (glypican 6)
- PLOD2 (procollagen-lysine,2-oxoglutarate 5-dioxygenase 2)
- GBE1 (1,4-alpha-glucan branching enzyme 1)
- ASPH (aspartate beta-hydroxylase)
- CCL20 (C-C motif chemokine ligand 20)
- MAML2 (mastermind like transcriptional coactivator 2)
- SLC38A2 (solute carrier family 38 member 2)
- ITGB1 (integrin subunit beta 1)
- TF (transferrin)
- APOB (apolipoprotein B)
- SAMD4A (sterile alpha motif domain containing 4A)
- FAM107B (family with sequence similarity 107 member B)
- LDHA (lactate dehydrogenase A)
- NPAS2 (neuronal PAS domain protein 2)
- TGFBR2 (transforming growth factor beta receptor 2)
- SESTD1 (SEC14 and spectrin domain containing 1)
- SPTBN1 (spectrin beta, non-erythrocytic 1)
- HSPD1 (heat shock protein family D (Hsp60) member 1)
- TIMP1 (TIMP metallopeptidase inhibitor 1)
- MACF1 (microtubule actin crosslinking factor 1)
- NSUN6 (NOP2/Sun RNA methyltransferase 6)
- HMGA1 (high mobility group AT-hook 1)
- UACA (uveal autoantigen with coiled-coil domains and ankyrin repeats)
- EEF2 (eukaryotic translation elongation factor 2)
- GMDS (GDP-mannose 4,6-dehydratase)
- PEG3 (paternally expressed 3)
- ZEB1 (zinc finger E-box binding homeobox 1)
- FOXP1 (forkhead box P1)
- C3 (complement C3)
- DCBLD2 (discoidin, CUB and LCCL domain containing 2)
- RALGAPA2 (Ral GTPase activating protein catalytic subunit alpha 2)
- NKD1 (NKD inhibitor of Wnt signaling pathway 1)
- RAI14 (retinoic acid induced 14)
- ROCK2 (Rho associated coiled-coil containing protein kinase 2)
- PPARD (peroxisome proliferator activated receptor delta)
- DSTN (destrin, actin depolymerizing factor)
- LIMS1 (LIM zinc finger domain containing 1)
- ZBTB38 (zinc finger and BTB domain containing 38)
- NPM1 (nucleophosmin 1)
- SPATS2L (spermatogenesis associated serine rich 2 like)
- TFPI (tissue factor pathway inhibitor)
- FAT1 (FAT atypical cadherin 1)
- SLC2A3 (solute carrier family 2 member 3)
- GCLC (glutamate-cysteine ligase catalytic subunit)
- DIAPH1 (diaphanous related formin 1)
- MYH9 (myosin heavy chain 9)
- PDLIM5 (PDZ and LIM domain 5)
- MALRD1 (MAM and LDL receptor class A domain containing 1)
- MBNL2 (muscleblind like splicing regulator 2)
- UBR4 (ubiquitin protein ligase E3 component n-recognin 4)
- KIF5B (kinesin family member 5B)
- RERE (arginine-glutamic acid dipeptide repeats)
- ATXN1 (ataxin 1)
- KYNU (kynureninase)
- PRELID2 (PRELI domain containing 2)
- TXNIP (thioredoxin interacting protein)
- PKM (pyruvate kinase M1/2)
- ARL5B (ARF like GTPase 5B)
- BCL2L1 (BCL2 like 1)
- RASA2 (RAS p21 protein activator 2)
- LOC112694756 (uncharaterized LOC112694756)
- CRADD (CARD and death domain containing adaptor protein)
- USP6NL (USP6 N-terminal like)
- AGO2 (argonaute RISC catalytic component 2)
- DSCAM (DS cell adhesion molecule)
- GK (glycerol kinase)
- CDKAL1 (CDKAL1 threonylcarbamoyladenosine tRNA methylthiotransferase)
- ZFP36L1 (ZFP36 like 1 zinc finger CCCH-type)
- FILIP1L (filamin A interacting protein 1 like)
- PDGFB (platelet derived growth factor subunit B)
- TBC1D8 (TBC1 domain family member 8)
- FERMT1 (FERM domain containing kindlin 1)
- BCAR3 (BCAR3 adaptor protein, NSP family member)
- IPO7 (importin 7)
- SNTB1 (syntrophin beta 1)
- ABTB2 (ankyrin repeat and BTB domain containing 2)
- CDK13 (cyclin dependent kinase 13)
- KLF6 (KLF transcription factor 6)
- SIK3 (SIK family kinase 3)
- JAG1 (jagged canonical Notch ligand 1)
- MAGI2 (membrane associated guanylate kinase, WW and PDZ domain containing 2)
- RACK1 (receptor for activated C kinase 1)
- CAPZB (capping actin protein of muscle Z-line subunit beta)
- HNRNPU (heterogeneous nuclear ribonucleoprotein U)
- ITPR3 (inositol 1,4,5-trisphosphate receptor type 3)
- EEPD1 (endonuclease/exonuclease/phosphatase family domain containing 1)

Decreased expression (100):
- SERPINE1 (serpin family E member 1)
- RPL37A (ribosomal protein L37a)
- IGFBP1 (insulin like growth factor binding protein 1)
- RPS27A (ribosomal protein S27a)
- DDIT4 (DNA damage inducible transcript 4)
- HSPA1A (heat shock protein family A (Hsp70) member 1A)
- RBM39 (RNA binding motif protein 39)
- GPC3 (glypican 3)
- PTPRM (protein tyrosine phosphatase receptor type M)
- PTCHD4 (patched domain containing 4)
- RPL9 (ribosomal protein L9)
- RPL31 (ribosomal protein L31)
- GAPDH (glyceraldehyde-3-phosphate dehydrogenase)
- RPS12 (ribosomal protein S12)
- APOA2 (apolipoprotein A2)
- RPS24 (ribosomal protein S24)
- CTNNB1 (catenin beta 1)
- APOE (apolipoprotein E)
- DNAJB1 (DnaJ heat shock protein family (Hsp40) member B1)
- RRBP1 (ribosome binding protein 1)
- IER3 (immediate early response 3)
- UBC (ubiquitin C)
- TRIM26 (tripartite motif containing 26)
- FUS (FUS DNA/RNA binding protein)
- HNRNPH1 (heterogeneous nuclear ribonucleoprotein H1)
- YWHAB (tyrosine 3-monooxygenase/tryptophan 5-monooxygenase activation protein beta)
- NIPBL (NIPBL cohesin loading factor)
- RPS6 (ribosomal protein S6)
- GNAS (GNAS complex locus)
- HSPA5 (heat shock protein family A (Hsp70) member 5)
- RPL23 (ribosomal protein L23)
- RNF213 (ring finger protein 213)
- RPS16 (ribosomal protein S16)
- WSB1 (WD repeat and SOCS box containing 1)
- PNISR (PNN interacting serine and arginine rich protein)
- SOD2 (superoxide dismutase 2)
- RPL13A (ribosomal protein L13a)
- POLR2A (RNA polymerase II subunit A)
- HSPH1 (heat shock protein family H (Hsp110) member 1)
- RPL38 (ribosomal protein L38)
- RPL36A (ribosomal protein L36a)
- ACYP2 (acylphosphatase 2)
- RPL27 (ribosomal protein L27)
- ATRX (ATRX chromatin remodeler)
- ENO2 (enolase 2)
- MDM2 (MDM2 proto-oncogene)
- ZC3H13 (zinc finger CCCH-type containing 13)
- H3-3B (H3.3 histone B)
- EEF1G (eukaryotic translation elongation factor 1 gamma)
- KMT2A (lysine methyltransferase 2A)
- RPL28 (ribosomal protein L28)
- DHRS2 (dehydrogenase/reductase 2)
- HLA-A (major histocompatibility complex, class I, A)
- HSPG2 (heparan sulfate proteoglycan 2)
- RPL35A (ribosomal protein L35a)
- PPP1R15A (protein phosphatase 1 regulatory subunit 15A)
- CALD1 (caldesmon 1)
- IFI6 (interferon alpha inducible protein 6)
- OLA1 (Obg like ATPase 1)
- PHACTR4 (phosphatase and actin regulator 4)
- SRSF11 (serine and arginine rich splicing factor 11)
- ETFB (electron transfer flavoprotein subunit beta)
- EPB41L2 (erythrocyte membrane protein band 4.1 like 2)
- BRD2 (bromodomain containing 2)
- MFSD12 (major facilitator superfamily domain containing 12)
- PACS1 (phosphofurin acidic cluster sorting protein 1)
- DLG1 (discs large MAGUK scaffold protein 1)
- NFKBIA (NFKB inhibitor alpha)
- MT2A (metallothionein 2A)
- CCND1 (cyclin D1)
- TBL1XR1 (TBL1X/Y related 1)
- TIMP2 (TIMP metallopeptidase inhibitor 2)
- PTMA (prothymosin alpha)
- KPNB1 (karyopherin subunit beta 1)
- TMEM245 (transmembrane protein 245)
- LAMC1 (laminin subunit gamma 1)
- ATP5F1B (ATP synthase F1 subunit beta)
- ADNP (activity dependent neuroprotector homeobox)
- RPL7A (ribosomal protein L7a)
- MAP1LC3B (microtubule associated protein 1 light chain 3 beta)
- GPAM (glycerol-3-phosphate acyltransferase, mitochondrial)
- CAMTA1 (calmodulin binding transcription activator 1)
- TNFAIP3 (TNF alpha induced protein 3)
- RABGEF1 (RAB guanine nucleotide exchange factor 1)
- NDRG1 (N-myc downstream regulated 1)
- NUP153 (nucleoporin 153)
- N4BP2L2 (NEDD4 binding protein 2 like 2)
- LAMA4 (laminin subunit alpha 4)
- SRSF10 (serine and arginine rich splicing factor 10)
- DTNA (dystrobrevin alpha)
- RPS21 (ribosomal protein S21)
- KCNN4 (potassium calcium-activated channel subfamily N member 4)
- SLC7A1 (solute carrier family 7 member 1)
- FGFR2 (fibroblast growth factor receptor 2)
- KDM6A (lysine demethylase 6A)
- SERPINA5 (serpin family A member 5)
- HSPB1 (heat shock protein family B (small) member 1)
- FBXL20 (F-box and leucine rich repeat protein 20)
- CFB (complement factor B)
- RPS25 (ribosomal protein S25)

Gene set: CP21R7_HepG2/C3A
CP21R7 perturbation in HepG2/C3A cell line (Tahoe Therapeutics)
